Chlorambucil-4.5 mg/kg in Corn Oil-Rat-Spleen-3d
Rattus norvegicus, Enrichr library DrugMatrix

Set type: genes differentially expressed in rat or human cells and tissues after a compound
Resource: https://ntp.niehs.nih.gov/drugmatrix/

Up-regulated or higher (295):
Abhd8, Acp5, Acta2, Acyp1, Adamtsl2, Adamtsl4, Adgre5, Adss2, Akap17a, Akr1a1, Akt1, Amfr, Ampd2, Anapc2, Ap2m1, Apobec1, Apoe, ARD1, Arhgdib, Arrb2, Asic3, Atp13a1, Atp2b1, Atp5f1a, Baat,
Babam1, Bcap31, Btf3, C17h6orf62-ps1, C1qa, C1qb, C9h2orf69, Capn9, Cavin2, Cblb, Ccng1, Ccnt2, Cd74, Cdv3l1, Cebpd, Cfl1, Chd4, Chst10, Clec4a3, Clic2, Clic5, Clu, Cndp1, Cnn2, Cnp,
Col18a1, Col4a1, Coro1b, Cotl1, Cox7a2l, Cp, Csrp1, Ctla2a, Ctsz, Cxcl10, Cxcl12, Cyp1b1, Ddx24, Ddx6, Dennd5a, Dhrs1, Diaph1, Dnase1l3, Dpf1, Dpp7, Dusp3, Ece1, Eef1b2, Eef1g, Eef2,
Ehd2, Eif3h, Ets1, Fabp4, Fam120a, Fbh1, Fbln5, Fcmr, Fermt3, Fgl2, Fkbp5, Foxn3, Furin, Gabarap, Gapvd1, Gda, Ghdc, Glb1, Glmp, Glod5, Glul, Gnb1, Gpnmb, Grn, Gsta2,
Gstt3, Guk1, Hal, Hexa, Hfe, Hmox1, Hnrnpk, Hopx, Hspa5, Htra1, Ibsp, Ifngr1, Igfbp3, Il16, Ilk, Ip6k1, Isca2, Isyna1, Itm2c, Jun, Katnbl1, Kcna2, Kdelr1, Khk, Klf9,
Kmt2b, Laptm5, Lck, Lcp1, Leng9, Limd2, LOC100125365, LOC100910973, LOC120101643, Lrg1, Lsm14a, Lsp1, Ltbp4, Mag, Man1c1, Map2k1, Map2k5, Map4k3, Marcks, Med25, Mfge8, Mgat3, Mgp, Mllt6, Mrfap1,
Mrps5, Msl2, Mtmr10, Mxd4, Myh9, Myo9b, Ndufb10, Ndufb8, Nedd4, Niban2, Nlgn2, Nnt, Nomo1, Nop53, Notch1, Notch2, Npc2, Npy, Nr1h3, Nrbp1, Os9, Oxa1l, Pabir1, Park7, Pcsk7,
Pecr, Per1, Pgap6, Pgk1, Phlda3, Pik3cd, Pip4k2a, Pip5k1c, Pitpnb, Pitpnm1, Pkdcc, Pklr, Pkn1, Plcg1, Pld2, Pnpla2, Polr2i, Popdc2, Ppp3r1, Prelid1, Prg2, Prph, Psme2, Ptcd3, Ptp4a3,
Ptpn18, Ptpn6, Ptpn7, Ptprj, Pts, Puf60, Rab11fip5, Rai14, Rapgef5, Rasa3, Rbm39, Rcn3, Rere, Rnase4, Rnaset2, Rnf10, Rpl12, Rpl23, Rpl29, Rpl32, Rpl35a, Rpl6, Rps11, Rps3a, Rps5,
Rps6, Rrp7a, RT1-Da, RT1-DMb, Rtl8a, Selenop, Sema6b, Septin4, Septin5, Septin9, Serping1, Sert1, Sh2b1, Sh3bgrl3, Shisa5, Shmt2, Slc6a18, Slc7a12, Slco2b1, Slpi, Smad5, Smap2, Snn, Snw1, Snx5,
Son, Sparc, Spon2, Spop, Sptbn1, Srrm2, Stk10, Stk38, Stx1b, Sumo3, Sypl1, Tacr1, Tagln, Tagln2, Tbc1d2b, Tbc1d9b, Tcf7, Tln1, Tln2, Tmem176a, Tmem43, Tnfsf12, Tnip1, Tns1, Tprg1l,
Trappc2l, Trim28, Tsc22d1, Tsc22d3, Txn1, Txnip, Ubl3, Ubqln4, Usp2, Vamp4, Vcam1, Vim, Vps51, Wbp1l, Wdr1, Wipf1, Ybx1, Zeb1, Zfp219, Zfp36l2

Down-regulated or lower (305):
Dek, Pcna, Mybl2, Usp38, Pgam1, Phb2, Trir, Prc1, Psmd5, Rps17, Psmd6, Nipsnap3a, Tmem256, S100a4, Irf1, Samd9, Psmb7, Rps6kb1, Atp6v1c1, Cdc42, Plac8, RGD1563521, Mdc1, Snrnp40, Tmem50a,
Eif2b4, Parp2, Emc10, Ndufa5, RGD1565157, Mpst, Alad, Timm23, Lig1, Cd48, Prkag1, Gypc, Nudt21, Gdi2, Kmt5c, Atp5po, Cxxc5, Micos10, Dynll1, Rnf19a, Exosc4, Cdkn2c, Swi5, B3GNT1, Prdx2,
Gins1, Tomm22, Eif2s2, Pole4, Nfe2l2, Tcp1, Hspe1, C1qbp, Tpd52l2, Ccl5, Psmc2, Cd63, Ldhal1, Aif1, Rps10, Minpp1, Tubb5, Mdh2, Idh3g, Ssr2, Ndel1, Ldha, Mrpl53, Kat2b, Tubb4b,
Tmcc2, Fam111a, Tspan8, Marchf6, Sec11a, Rheb, Farsb, Ccna2, Cstb, Ifrd2, Ciapin1, Atp5mc2, Thrap3, Tmem147, Parl, Cept1, Hemgn, Incenp, Bcas2, Skap2, Psma6, Ggh, Fbxo7, Alas2, Uqcrc2,
Prdx1, Immt, Bola3, Spc25, Exosc7, Tmem97, Prps1, Bcl2l13, Dnajc9, Dusp7, Scoc, Slc16a1, Atp5f1d, Hnrnpm, Tbca, Cltc, Kcnn4, Coq3, Fundc1, Kmt5a, Ndufb11, Rpl10a, Rpl10, Mrps7, Rnf5,
Itpa, Pdia3, Clns1a, Cdk1, Clk3, Ppp1cc, Plrg1, Polr2g, Gars1, Pop7, Cd5, Psme1, Srgn, Lyar, Serpinb9, Acd, Tspan3, Pdcd6ip, Hmbs, Fn3k, LOC685548, Prdx4, Ptpro, Scn4a, Kel,
Gadd45a, C18h18orf32, Dnajc24, Rps19, Tgfbr1, Psmg1, Cenpt, Eif2s3, Eln, Tspan12, Serp1, Mcm4, Anxa1, Psma4, Dohh, Dhrs11, Psma1, Tyms, Ca2, Apoa1, Ybx3, Cnppd1, Hacd2, Rhog, Mrpl17,
Usp18, Rpl13a, Hprt1, Nxt1, Larp7, Ywhah, Rpsa, Sub1, Stmn1, Cks2, Ckap5, Atp5mc3, Calm3, C1qc, Pdia4, Stradb, Kgd4, Fech, Ypel4, Ppp1r9b, Rps8, Ctbp1, Smim14, Nedd8, Mrpl16,
Dlgap5, Cpeb4, Xpo7, Dut, Snrnp27, Urah, Tfrc, Kansl2, Isca1, Usp5, Anp32e, Nek7, Hmgb2, Npm1, Ube2b, Atp5pb, Ucp2, Kifc1, Nup35, Eif2s1, Usp1, Haus4, Kansl1l, Cd53, Cd37,
Fcf1, Mmp14, Rnh1, Nup210, S100a9, Snx3, Pnp, Mob2, Gata1, Apeh, Arf5, LOC100912041, Urod, Actl6a, Macroh2a1, Ppp1cb, Vdac2, Nsmaf, Zmat2, RGD1564906, Cops9, Tpt1, Hbs1l, Dnaja2, Top1,
Cyb5a, Cdr2, Rfc3, Dctpp1, Unc50, Fem1b, Yipf5, Cox14, Tardbp, Tuba1b, Mki67, Tmem14c, Bpgm, Cycs, Calm2, Pola2, Eef1e1, Rrm1, Ndufs7, Zfyve21, Wbp2, Gadd45gip1, Vps29, Emb, Grpel1,
Ypel3, Rack1, Polr1h, Selenof, Cd36, Fam98a, Psma2, Hmga2, Gclm, Nap1l4, Fam117a, Snrpel1, Nup93, Pnrc2, Tmed9, RGD1561181, Sod1, Abcb10, Stip1, Lypla2, Smox, Psmc5, Psmd11, Pnrc1, Babam2,
Hspa8, Rec114, Psmb9, Cdca8, Rraga
